# BRD-K54771420_-666_MCF7_6.0_h_10.0_um

Organism: Homo sapiens
Source: Harmonizome dataset LINCS L1000 CMAP Signatures of Differentially Expressed Genes for Small Molecules
Set type: small molecule perturbation
Association: gene-small molecule associations by differential expression of gene following small molecule perturbation
Measurement: gene expression by L1000 assay

Increased expression (7):
- CXCL8 (C-X-C motif chemokine ligand 8)
- IGHM (immunoglobulin heavy constant mu)
- TCN1 (transcobalamin 1)
- CDKN2C (cyclin dependent kinase inhibitor 2C)
- ANXA3 (annexin A3)
- BAZ1A (bromodomain adjacent to zinc finger domain 1A)
- LTF (lactotransferrin)

Decreased expression (19):
SPARCL1, NCAM1, ADM, C1QB, CD163, CCND2, SHB, LMO3, CXCL9, CAMK2N1, CXCL10, HOPX, RNASE1, SELENOP, CPB1, IGFBP5, 1060P11.3, PEG10, C1QA
